# Doxycycline Subcutaneous tumor (Splenic cells from diseased mir-155LSLtTA mice) 2.3mg-kg GSE61851

Organism: Mus musculus
Source: Enrichr library RNA-Seq Disease Gene and Drug Signatures from GEO
Set type: genes differentially expressed between conditions of a GEO RNA-seq study
Resource: http://www.ncbi.nlm.nih.gov/geo/

Up-regulated or higher (498):
2900026A02Rik, 4930523C07Rik, Bltp1, Creb5, 9930111J21Rik2, Washc4, Abca1, Abcg1, AC149090, AC182748, Acad9, Adam10, Adgre5, Aff1, Aff3, Aff4, Ahnak, Akap12, Akap13, Akap9, Akna, Ankfy1, Ankhd1, Ankrd11, Ankrd12,
Ano6, Ap1ar, Apc, Apobec1, Apobec3, Apoe, Arel1, Arglu1, Arhgap15, Arhgap45, Arid1b, Arid2, Arid4b, Arid5a, Arl5c, Ash1l, Atf7ip, Atp1b3, Atp8a1, Atrx, Atxn7l1, Bach2, Baz2a, Baz2b, Bcl7a,
Birc3, Birc6, Blnk, Bmf, Bod1l, Bptf, Brd2, Bst1, Btg1, Btg2, C1galt1, Cacna1e, Cat, Ccdc107, Ccng2, Ccnl2, Cd19, Cd24a, Cd47, Cd53, Cd72, Cd79b, Cd84, Cdc25b, Cdkn1b,
Cecr2, Cenpf, Cep170, Cep250, Cep350, Cerk, Cflar, Chd2, Chd6, Chd9, Chst3, Clec2d, Clint1, Clk1, Cmah, Cnp, Cntrl, Col12a1, Col1a1, Col1a2, Col3a1, Col4a1, Cop1, Cplx2, Cpm,
Cpsf2, Cpsf6, Cpt1a, Creb1, Crebbp, Ctdsp2, Ctsb, Ctsd, Cxcr4, Cyfip2, Nopchap1, Tmem131l, Dcaf8, Dck, Ddx17, Ddx5, Ddx6, Desi1, Dgka, Dgkd, Dmtf1, Dmxl1, Dnah8, Dnajc7, Dntt,
Dock2, Dock9, Dok3, Dpp4, Dpp8, Dst, Dynlt1c, E2f2, Ebf1, Eef2k, Eif2ak3, Eif4a2, Eif4g2, Eif4g3, Elk4, Ep300, Erbin, Erg, Etnk1, Ets1, Ezh2, Fam53b, Fbxl5, Fcrla, Fgd4,
Fgd6, Fn1, Fndc3a, Foxo1, Foxp1, Fryl, Ftl1, Fubp1, Fyco1, Gas7, Gclc, Git2, Glcci1, GM10800, Atp6-ps, Gm13722, GM15662, Hectd4, Gm17131, Gm17132, Tarbp1, Gvin3, Gm21092, Gm21244, GM21750,
Gm21769, GM21897, GM21962, Gm28437, Gm28661, Gm29216, Gm37515, Gvin2, Gm42669, Gm42785, Gm42857, Gm42927, Gm43540, Gm43960, Gm45038, Gvin-ps6, Gvin4, Golgb1, Gpam, Gpcpd1, Gpd1l, Grk2, Gse1, Gsn, Gvin1,
H2-D1, H2-Q4, H2-Q6, H2-Q7, H3f3a, Hbp1, Hdac5, Hddc3, Hectd1, Helz2, Herc1, Herc2, Herpud1, Hexd, Hipk1, Hivep1, Hivep2, Hnrnph1, Hook3, Hp1bp3, Ifi203, Ighm, Igkc, Ikzf3, Il10ra,
Il16, Il17ra, Il7r, Ino80d, Inpp5d, Iqgap1, Iqsec1, Irag2, Irf4, Itga4, Itpr2, Itsn2, Ivns1abp, Jhy, Jmjd1c, Kansl1, Kansl1l, Kctd3, Kdm2a, Kdm5a, Kdm7a, Kif21b, Klhl24, Klhl42, Klhl6,
Kmt2a, Kmt2c, Kmt2d, Kmt2e, Kmt5b, Krit1, Ktn1, Laptm5, Lef1, Leng8, Lgmn, Limd2, Lnpep, Lrp1, Luc7l2, Luc7l3, Lyn, Lyst, Lyz2, Macf1, Madd, Man2a1, Map3k1, Map3k5, Map4k2,
Marcks, Marf1, Matr3, Mbnl1, Mdm4, Med13, Mga, Mier1, Miga1, Mki67, Mkln1, Mlxip, Mprip, mt-Atp6, mt-Atp8, mt-Co1, mt-Co3, mt-Cytb, mt-Nd4, mt-Nd5, mt-Nd6, Mtss1, Mxd4, Myb, Mycbp2,
Mylip, Myo1c, Myo5a, Myo7a, Myo9a, N4bp2, Nav2, Ncapd2, Ncoa2, Ncor1, Nfat5, Niban3, Nipbl, Nisch, Nktr, Noct, Nsd1, Nsd3, Oga, Ogt, Pan3, Parp14, Pax5, Pbrm1, Pbxip1,
Pcf11, Pcmtd1, Pde2a, Pde4b, Pds5a, Pecam1, Pgls, Phf14, Phip, Picalm, Pign, Pik3cd, Pik3cg, Pikfyve, Pitpnm1, Plcg1, Plekha2, Pml, Pnisr, Ppp1r16b, Ppp2r5a, Ppp4r3b, Prep, Prkcb, Prpf38b,
Prrc2b, Prrc2c, Psap, Psg16, Ptbp3, Pten, Ptprc, Ifi209, Rab3gap1, Rab43, Rabgap1l, Rag1, Rag2, Rai1, Ranbp2, Rapgef6, Rasgrp2, Rb1cc1, Rbbp6, Rbm25, Rbm26, Rbm33, Rbm39, Rbm5, Rbm6,
Rc3h1, Rc3h2, Rcsd1, Reln, Rere, Rhoh, Ripor1, Ripor2, Rnf213, Rock2, RP24-560O24, Rsrp1, Runx1, Samhd1, Scap, Sec63, Selenop, Sell, Senp7, Serinc3, Serinc5, Setd2, Setx, Sf3b1, Sfpq,
Siglecg, Slamf6, Slamf7, Slc12a6, Slc25a51, Slc38a6, Slc43a2, Slc60a1, Smarca4, Smchd1, Smg1, Smim14, Snx30, Son, Sox4, Sp100, Spag9, Sptbn1, Srrm2, Srsf5, Ssh2, St8sia4, Stab1, Stag2, Stambpl1,
Stat1, Stk4, Strbp, Svil, Syk, Syne2, Taok1, Tapt1, Tax1bp1, Tcf12, Tcf3, Tcf4, Tcirg1, Tfdp2, Tfrc, Thbs1, Thoc2, Tia1, Tifa, Tmcc1, Tmem106b, Tmem164, Tmem245, Tmem38b, Tmem72,
Tnrc18, Tnrc6a, Tnrc6b, Tns3, Top2b, Tra2a, Traf3ip3, Traf5, Trib2, Trip12, Trp53inp1, Tspan13, Ttc14, Ttpal, Tut4, Txndc11, Txnip, Ube2d3, Ube2h, Ubn2, Ubr4, Ubxn7, Unc93b1, Usp24, Usp34,
Usp9x, Utrn, Vcam1, Vps13a, Vps13b, Vps13d, Wdfy3, Wdr26, Wnk1, Xrcc6, Xrn1, Zbtb20, Zc3h7a, Zeb2, Zfc3h1, Zfp207, Zfp280d, Zfp36l2, Zfp488, Zfp644, Zfp292, Zfp638, Zzef1

Down-regulated or lower (497):
Nucb1, Rplp2, Rps25, Smarcc1, Rpl7, Ddb1, Eno1, Pigt, Pcbp1, Rps20, Eno1b, Ptpn7, Mthfd1l, Uba2, Dnmt1, Lamc1, Rps9, Hnrnpk, Eif3l, Got2, Tuba4a, Emid1, Pip4k2b, Nsun2, Calr,
Ddost, Cdk2ap1, Pfas, Uhrf1, Rps12, H2bc8, Rps17, Myh9, Rhoa, Ndst1, Rpl38, H4c6, Khsrp, Ddx21, Rps18-ps6, Rpl31, Tnfrsf13b, P4hb, Ablim1, Ide, Eif1, Cct7, Tgfb1, U2af2, Nup205,
Parvg, Ppp1ca, Ewsr1, Hspa9, Rpl28, Gm15459, H2bc15, Psmd3, H2ac20, Rpl27-ps3, G3bp1, Gm7336, Esyt1, Rpl26, Msi2, Ptma, Myc, Vpreb1a, Wdr1, Rpl10a, Rpl10a-ps1, Plp2, Kit, Gart, Rpl14, Naca,
Rpl15, Pld4, Padi2, Gnai2, Bri3bp, Prpf8, Cdk4, H3c1, H3c6, Rpl37, Acly, Coro2a, Eif3b, Atp2a2, Macroh2a1, H2bc7, Oxct1, Cd37, H2bc11, Gdi2, Anp32b, Ldha, Hcfc1, H3c3, Rps16,
Rps14, Gnb1, Ran, Rad23b, Rps3a1, Rps28, Rbbp7, Slc7a1, Myh10, Snd1, Gpi1, Cd81, Nolc1, Rps7, Tkt, Enpep, Stip1, Ncor2, Acsf2, Rpl11, Msn, Tln1, Atp2a3, Polr2a, H4c4,
Ubc, Eef2, Rps19, Rps11, Hspa5, Hsp90ab1, Phgdh, Cnbp, Zmiz1, Cbx5, Cd93, Rpl36, Eif5a, H2ac15, Btf3, Slc29a1, Rps7-ps3, Slc25a5, Tifab, Gapdh, Cep85, Tpt1, Larp1, Ergic1, Eef1g,
Rack1, Cct5, Paics, Scd1, H4c12, Rpl18, Lmnb1, Caprin1, Lcp1, Rplp1, Cfl1, Rpl32, Sdc4, Aldoa, Kars1, Gm15387, Sf3b2, Elovl6, H1f3, Eif4b, H1f5, Rpl13a, Ptbp1, Lgals9, Ggta1,
Rps23, Ms4a1, Hnrnpab, Cd79a, Top2a, Ucp2, Rps6, Dazap1, Actn4, Vcp, H3c8, Actr3, Cmtm7, Rps6ka1, Rpl3, Pgk1, Trp53, Rpl7a, Cct2, Ankrd13a, Rpl8, Eif4a-ps4, Myl12a, Mthfd1, Rps10,
Cish, H2ax, Txnrd1, Nucleolin, Arf1, Rps21, Rps8, H3c2, Ezr, Sf3a1, Csk, H2bc9, Atp5f1c, Plch2, Ehd2, Rps23-ps1, Plxna1, Rps4x, Gm10123, Ranbp1, Rpl36a, Rps27a, Rpl35rt, Il9r, Gga2,
Eif3h, Npm1, Ahcyl, Anapc5, Ywhae, Kpnb1, Pla2g7, H2bc14, H2ac4, H2ac18, H3c4, Wdfy4, Hmgn2, Sae1, Cdh17, Prpf19, Rps15a, Rps29, Itpr3, Ctsz, Vasp, H2ac19, Ppp1r18, Grk6, Crhbp,
Nucks1, Gatad2a, H3c7, Gnas, Src, Pole, Gm7536, Tagln2, Tcp1, H4c2, Ipo5, Stk17b, Mif, Scd2, Rps18, Cad, Gldc, Smtn, Pdia6, Trim28, Arpc2, Rpsa, Psmb8, Rps24, Rps3,
Vdac1, Rps6-ps4, Snrnp200, Mybbp1a, Tcof1, Pnp, H2bc18, Cdv3, Nacc1, Ybx1, Bcl11a, Psme3, Pdia4, H4c18, Igll1, Mcm6, Rpl4, Rps2, Srsf2, Ssrp1, Hspa8, Rpl21, Uba52rt, Rpl6, Sorl1,
Rpl10-ps3, Pabpc4, Trp53i11, Txnrd3, Ubb-ps, Mcm4, Rcc2, Hyou1, Rps12-ps3, Rplp0, Eef1b2, Gm10275, Ctnnd2, Rps2-ps10, Atp5f1a, Ywhag, Rps26, Celsr1, Hcls1, Ccnd2, H3c11, Gm2a, Hnrnpf, Bfsp2, Rpl18a,
Dusp6, Pdia3, Sema4d, C1qbp, Cdca7, Rpl17, Uba52, Acsl5, Calm3, Actg1, Lig1, Atp2b4, Hspd1, Rpn1, Rpl3-ps1, Atp1a1, Thrap3, Clic4, Dhcr24, B2m, Ppia, Tpi1, Stmn1, Mcm2, Dpysl2,
Rac2, Rpl14-ps1, Mdn1, Pkm, Prex1, Cd52, Tubb4b, Rnase12, Polr1a, Ppm1g, H3c15, H3c13, Psat1, Pag1, Prdx1, Aco2, Etv5, Rbbp4, Eif4h, Prrc2a, Ptpa, Ptpn6, Rpl24, Impdh2, Pfn1,
Coro1a, Rpl23a, Rpl23, Pcbp2, Eif3c, Ubb, Fasn, Raly, Ybx3, Atp5f1b, Clic1, Tmem119, Stt3b, Tuba1c, H4c11, Flna, Rps15, Lars2, Rpl9, Mcm7, Cct3, Eif4a1, Hmgcr, Arhgdia, Gars1,
Rpl27a, Rpn2, Sipa1, Tuba1b, Elf4, H2az1, Uck2, Rbm3, Mdh2, Rps5, Bcat1, Chd4, Itgal, Pabpc1, Nap1l1, Hdgf, Pa2g4, Mknk2, Rrm1, Ldlr, Rpl41, H2bc12, Gstm5, Hnrnpa1, Pgam1,
Gm10288, Crip1, Cs, Mlec, Sf3b3, Gm15500, Rpl13, Tubb5, Dusp7, Cnn3, Lgals1, Bin1, Rpl19, Fkbp4, Rpl22, Adgrg1, Hnrnpd, Eif4g1, Rrm2, H1f1, Cd74, Ppp6r1, Rpa1, Atp13a2, Pcna,
Lyl1, Prelid1, Hnrnpl, Rpl30, Nup210, Nono, Arhgdib, Serbp1, St3gal1, Canx, Raver1, Plcg2, Ddit4, Rpl29, Rps13, Lta, Napsa, Uba1, H2bc4, Mcm3, Eftud2, Set, Tpm3, Rpl37a, Fam120a,
Fermt3, Atic, Fbl, Atp5po, Rpl35a, Mcm5, Cotl1, H1f4, Ywhaz, Capzb, Rpl28-ps1, Slc25a3, Slc7a5, H2ac13, Vars1, Shmt2, Tfdp1, Eef1a1, HIST1H2AP, Srebf2, Slc29a3

Study: GSE61851
